Gene list: CRCGN015_MCF10A.TP53.M_24H:L13
Species: Homo sapiens
Database: Harmonizome dataset Carcinogenome Chemical Perturbation Carcinogenicity Signatures
Description: etodolac 99.8 um perturbation at 24 h in MCF10A.TP53.M (Carcinogenome)
Set type: small molecule perturbation
Association: gene-small molecule perturbation associations by differential expression of gene following small molecule perturbation
Measurement: gene expression by L1000 assay

Increased expression (32):
OXSR1, WFS1, KLHL9, MELK, GNAI1, IGHMBP2, SYNGAP1, STXBP1, SMTN, SATB1, BZW2, PTGS2, INPP4B, SCAF8, BORCS6, CRTAP, LYRM1, MSRA, CDPF1, VWA1, ERMP1, ZZZ3, S100P, RGS2, MPHOSPH6,
BLMH, EDEM1, POGK, HBEGF, SMAGP, MPV17, CYTL1

Decreased expression (41):
DSG2, HOXA5, NUP85, CHMP4B, HSPA8, TNIP1, PRPF4, MRPS7, REEP5, ANXA2, NGRN, CCN6, HOXA4, USP6, TMEM94, KDM3A, TAF4B, TSPAN12, ZDHHC4, ZMYM2, ACADL, MRPL58, NOTCH4, UBAC1, FANCF,
HOXA7, SLC3A1, GRAMD1C, NDST4, CNTRL, GGA3, LAMC3, NEMP1, PIK3C2B, RRAS2, CASKIN2, SNCG, ATP11B, DROSHA, ZNF79, CTXND1
